BRD-K31912990_-666_HT29_6.0_h_10.0_um
Homo sapiens, Harmonizome dataset LINCS L1000 CMAP Signatures of Differentially Expressed Genes for Small Molecules

Set type: small molecule perturbation
Association: gene-small molecule associations by differential expression of gene following small molecule perturbation
Measurement: gene expression by L1000 assay

Increased expression (119):
CTH, SULF1, HMGCS1, CD86, SLC7A11, PHLDA1, VEGFA, NUCB2, SEC63, SLC7A7, SLC2A3, ARFGAP3, TRIB3, PSAT1, ARHGEF2, KYNU, GLRX, HSPA5, 1060P11.3, SQSTM1, PSPH, RCBTB2, HSPA13, TMED5, MAFF,
INSIG1, SEL1L, HMGCR, NANS, XBP1, IGKV1-5, HYOU1, SERP1, CREB3L2, COL1A1, MSMO1, ATF3, CDKN1A, IGKV4-1, MOCOS, GARS1, MTHFD2, UFM1, TGFBI, FZD6, NFIL3, ARMCX3, THBS1, SSR1, NIBAN1,
NAMPT, SARS1, PLOD2, COL15A1, NUPR1, CARS1, ASNS, CCNG2, SAR1B, GOT1, H1-0, FOXO3, SKIC3, SERINC5, TSC22D3, ADAM12, RCAN1, MAGT1, MTSS1, TVP23B, SLC33A1, GDF15, CYBB, AARS1, SOX9,
EIF2AK3, COL11A1, LDLR, YARS1, EVI2A, PMAIP1, CYP51A1, SHMT2, DDIT4, DNAJB9, XPOT, SEC24D, EIF5A, SQLE, SLC3A2, ATP2B1, IFRD1, PLPP3, LPIN1, PHGDH, GFPT1, RIOK3, MBNL2, ADM, COL5A2,
SAT1, IL6ST, SERPINA1, PPP1R15A, JUN, PYROXD1, EDEM1, HERPUD1, DDIT3, KDELR2, MARS1, WARS1, FICD, UFL1, APOBEC3B, GATA6, LGALS2, WIPI1, GADD45A

Decreased expression (27):
A2M, ABAT, ADIRF, ATP1B1, ATP5MC2, CD24, CDC25A, CLEC11A, FABP5, GATA2, GINS1, GNAS, HSPA8, ID1, ID3, IGFBP2, IGLL1, IMPDH2, LIG1, MRPS16, NOP56, POLR2L, RBP1, RGS2, RRS1,
SCG5, TMEM109
